Gene list: SMARCC2
Species: Homo sapiens
Database: Harmonizome dataset CM4AI KOLF21J CRISPRi Gene Perturbation Atlas
Description: SWI/SNF related, matrix associated, actin dependent regulator of chromatin, subfamily c, member 2. The protein encoded by this gene is a member of the SWI/SNF family of proteins, whose members display helicase and ATPase activities and which are thought to regulate transcription of certain genes by altering the chromatin structure around those genes. The encoded protein is part of the large ATP-dependent chromatin remodeling complex SNF/SWI and contains a predicted leucine zipper motif typical of many transcription factors. Alternatively spliced transcript variants encoding different isoforms have been found for this gene. [provided by RefSeq, Jul 2008] (NCBI Entrez Gene Database, 6601)
Set type: gene perturbation
Association: gene-gene perturbation associations by differential expression of gene A following perturbation of gene B
Measurement: gene expression by RNA-seq

Increased expression (195):
IRX5 PLCH2 CEP295NL GDNF GYPB PLXNB3 TAL2 UBE2U C3orf22 PAX5 DSG3 SRMS NPAP1 IZUMO3 ZFP57 PRSS41 ECEL1 SGPP2 KCNJ1 PTGER4 GNAT3 NPIPA8 MUC20 B3GNT3 TSHZ1
ITIH2 PRDM1 FGF9 WFDC11 TMEM121 S100A1 USP50 OR1L6 TMEM71 RGPD3 KCNE4 NEUROG3 ZBTB38 C8orf74 SLC22A14 ZNF99 IFIT2 FAM237B CERT1 RAG2 YPEL1 VN1R1 ELOVL3 STMN4 SAXO3
TMEM271 RTL5 OR9H1 SPATA31G1 THSD8 LOC124903233 MUCL3 CFAP107 TENT5D WDR97 SPATA31C2 FMO2 CREB3L3 PRRT1 KLRF1 TLR7 SCRT1 CBLN3 VSX2 IRF4 PRR11 PRR4 DOK7 SELL FAM228A
HNF1B PXDC1 STARD6 S100G GJD2 LRTM3 NLRP1 SPATA32 OR56A1 OR56A4 POF1B RSPH10B2 THTPA CXCR5 CYSLTR1 SLC7A9 RSAD2 NACA2 PCDHGB5 CMTM5 CMTM2 PAG1 TBPL2 OR9Q1 NGB
MBOAT4 FBXO39 SLC32A1 POU2AF1 PCDHGA4 RGS8 CALY POU4F1 ADAM18 PPP1R27 SFTA2 SMPD3 LY6G6C NT5C1B NT5C1A NT5DC4 LMOD2 HOPX LRRK2 FBXO47 PRPH LRRC15 KCNV1 TF CHST5
TOPAZ1 SUN3 EPX AMER2 LAMP3 TMEM86B WFDC10A CHRM4 POTEI GH2 VTCN1 PRAP1 RTN4RL1 MSLN FUT7 SPRN ADAM20 TEX38 OR1B1 A1CF TMEM156 RNF148 DMBT1 GALNT15 CYP2J2
CUBN LECT2 SGCZ CCDC152 KPNA2 CORO2B TBC1D15 FZD7 ITGB1BP2 ATP10B ERICH6 GFUS TECTA ST6GALNAC3 CFAP157 KRT86 C11orf86 SLC7A2 UNC13C LRRC56 SPX LRRC63 PSTPIP1 LGR4 C20orf204
STT3A TIMM23B RCCD1 ZNF615 CDKL5 AFF2 MEAK7 ADGRB2 PPP1R21 ASTN1 TAX1BP3 ZSCAN21 GNG4 TBX19 ZNF563 GPR160 FABP7 NCOR2 CHL1 TMEM62

Decreased expression (84):
KASH5, TIGD6, EIF5, MCC, MMP28, SMAD9, TFG, ZNF536, SEMA6D, SLC26A7, COX5B, AP5M1, GPR35, MYL7, NXPE1, FAM181B, PCDHGA9, BTBD19, DDC, RHCG, NPIPA7, GPR37L1, OR52A1, TRIM73, GPR87,
GFRA3, CD48, EIF4A1, TMIE, ZNF774, OPRK1, RGSL1, ADAM2, OXGR1, C17orf114, CFAP126, CCDC27, INSL6, ITGAL, ERICH6B, MEIS2, NRSN1, KCNG1, RASL11A, SACK1A, KCNIP2, RPL36A, CHCHD10, VAMP5, SGIP1,
RPL27, FAM111A, CHST10, PEG10, ITGB1, CLTB, MBTPS2, GTF2B, LDHA, ESRP1, DENND4B, SLC17A5, CDC20, NEURL2, TP73, BTBD18, TCF24, LRRC39, ZNF878, CLTA, KBTBD4, KDELR1, SLIRP, LSM3, HTATSF1,
ELF3, TRPV2, NLRC5, LRRC41, MRPL41, LIPT2, ANPEP, ZNF320, FAH
